CRCGN016_MCF10A.WT.HP_24H:G13
Homo sapiens, Harmonizome dataset Carcinogenome Chemical Perturbation Carcinogenicity Signatures

tanespimycin 10.0 um perturbation at 24 h in MCF10A.WT.HP (Carcinogenome)

Set type: small molecule perturbation
Association: gene-small molecule perturbation associations by differential expression of gene following small molecule perturbation
Measurement: gene expression by L1000 assay

Increased expression (1000):
AGR2, FOXO4, P4HA2, HMOX1, ABHD4, DNAJB2, LRP10, NCK2, GOLGB1, NANOS3, HSPA1A, PIK3R3, NUCB2, CALCOCO1, SQSTM1, TMEM59, SKIC2, PRSS23, GABARAP, VPS11, RAP1GAP, S100A4, VAT1, SATB1, CASP7,
CNPY3, PROS1, GABARAPL1, ARFIP2, ATP6AP1, IGF2R, ERBB3, DENND2D, TRAK2, PHF21A, DSG2, HSPA1B, ARID4B, GFPT1, CNRIP1, MTCH1, MAP7, DNAJB1, PDXDC1, CEBPA, SYF2, ECH1, LRRC41, MED23, AP1G1,
OS9, PRAF2, KLHDC2, GCC2, PBXIP1, LPGAT1, ACTMAP, CADM1, SLC2A10, BAZ2B, GRN, CDPF1, PINK1, HDLBP, PTPN6, HERPUD1, PRCP, INTS3, BAG6, EGF, ULK1, SYNE2, CLTC, LMBRD1, TMUB2,
ST6GALNAC2, SARAF, BSDC1, HERC1, AGBL5, COG4, WHRN, SH3BP5, YIPF3, CTSA, CDIPT, CCDC28A, DECR1, CCPG1, SULT1A2, RETREG2, WIPI1, DNAJB4, MBTPS1, HOXA5, MYL6B, CDKN1B, ABCB6, CALU, COPG1,
SNX6, ARMCX3, UBE4B, VAV3, H2BC21, MFSD6, KDM5A, VPS35L, YPEL5, EFEMP2, CIRSR, SHC2, ELSPBP1, RGL2, ORAI3, MFGE8, SYNRG, IST1, GNS, CLN3, NPC1, HECTD4, NUDT9, ST13, UBE2H,
SCPEP1, HDAC5, ATG13, HSPA8, SPAG7, LOC128125814, MMAB, RSF1, COPB2, ATG2A, ESYT1, SIRT2, MCOLN3, GAA, GSTZ1, FAM13B, PHIP, DAB2, GDPD5, POLD4, ATG14, LGMN, TM9SF2, DDR1, FBXW4,
ATG9A, TIMP2, UBQLN2, MAP1LC3B, ABCC5, SSR4, STAT2, QPRT, RAB5B, PTOV1, INPPL1, PLA2G4C, FABP3, ERMAP, GSDMB, FIG4, CTDSP2, TMEM127, NLRP4, HSPB8, ERCC5, CUL7, PIGQ, STIM1, APH1B,
GNAI2, MLLT11, ASB8, MINPP1, SIK2, FAT1, NR3C1, PLA1A, RB1CC1, PERP, DYNLT3, NUP133, PHF1, RABEP2, KLHL24, PNKP, ADGRG1, CDK19, NBR1, WIF1, UFC1, USP9X, MBD5, UBE2Q1, EMC3,
STXBP2, MAGEH1, FXR1, RNF103, TRIP12, DDX42, PROM1, FASLG, NUMA1, HSPB1, SIM1, YIPF1, ATP6V1E1, GBA1, ARMCX6, MAGED2, BTN2A2, LAMP2, WDTC1, MYO7A, B4GALT4, FAM110D, PIGT, CRISP3, CDKN2B,
USP48, MCCC1, PLEKHM2, KLHL21, COL4A4, HSD17B14, TAX1BP1, CRYAB, TSC1, BEST1, OSBPL9, ADI1, AMOT, TCF15, PDCD4, SLC35E2B, FAM53C, MYO6, PNPLA2, MLYCD, UFM1, ADAM7, AAMDC, ROM1, CLCN3,
RETREG1, UCP2, OSBPL2, PIWIL1, EFCAB14, NFE2L1, RFNG, UBR2, VPS9D1, DOK2, ABCA5, ATG2B, MARK4, PPFIBP2, TMEM50A, DHX40, BMX, CCNB2, SLC27A3, MEGF8, RIOK3, ATP9A, FAM193A, SERINC3, CTSL,
LAMP1, PIK3C2B, LMF1, PCBP3, ELF5, IGFALS, GIGYF2, SNX19, UTY, STX5, MBNL2, PDK2, PRKCSH, MAN2B2, SPACA9, PNRC1, SPSB3, KCNK1, TBC1D3G, PSG2, CRISP1, IGBP1, PPME1, RBM22, ARMCX5-GPRASP2,
SETD1A, LITAF, TERF2IP, SLCO4C1, ELAPOR1, NADSYN1, CNPY4, HMGCL, GALNS, ZMIZ1, NCAPD2, OVOL2, EEIG1, SLC5A3, GRHL2, ZNF286A, ZDHHC7, COPB1, WDR26, PPL, ZSWIM8, VWA5A, ARID5B, PHTF1, LEP,
ZC2HC1C, ARHGEF12, SCCPDH, IDH1, CTSV, UBE2L6, APOL1, PCM1, CSTPP1, UBXN7, SMAD3, EDDM3A, TSPY2, CEL, ITM2B, HGSNAT, ANKMY2, MYO5A, SYNPO, SMIM29, GPR143, RMC1, CUTA, DCTN2, TPM1,
GRIP2, WIPI2, NUPR1, VIPAS39, RALGDS, APOD, IL2RB, CCNG1, COX7A1, OSER1, EXD2, FUZ, NCSTN, PLXNB2, RETREG3, PHF3, C2CD3, CACFD1, NLRX1, DYRK1B, YIPF6, VPS41, PLEKHS1, PPM1H, TMEM94,
UBXN6, CNNM2, DKKL1, CASP9, PAMR1, KCTD7, MCOLN1, OPTN, CARMIL1, APOL2, IGF1R, ZNF292, GATA3, PIGV, DEFB126, RAB15, FAXDC2, RNF10, GPX4, CCL2, RGPD8, PLCD1, JAK1, RRAGC, DMXL1,
COL2A1, RANBP10, CTSF, ITGAL, CNOT1, VPS39, KIF3B, PHKB, GOLPH3L, ATF7IP2, FBLN2, TCF25, ZMYM2, EP300, EIF2AK3, EGFL7, USP47, TSKU, DDOST, ATP2C1, HSPA6, TUG1, DENND4C, POMT1, HS1BP3,
DDB2, IFT20, HEXA, RANBP17, CCL22, HSP90B1, ING4, FAM114A1, SLC30A3, BRD8, GLB1, TMEM212, EIF1AY, LDAF1, SFTPA2, TBC1D15, PGAP6, MNX1, DNAJC4, HBA1, ACAP1, NUCB1, PLXND1, LMAN2L, TUFT1,
P2RX4, MANBA, MXD4, DENND2A, DAPK2, PPP1R9A, CHPF2, SLC2A1, MYL6, SLAMF1, ERBB2, ADGRD2, DNASE2, SUN2, HECTD3, CCS, PLA2G15, CLCNKA, CALCOCO2, GOLGA3, UBXN1, ROCK1, HSPA1L, PKP4, COL9A2,
SECISBP2L, LMBR1L, VPS8, GTF3C3, ROPN1B, PGM3, HERC2, CDKL3, SLC44A1, BCORL1, OXTR, CEP162, WDR83OS, CYTH2, CCDC186, ZNF345, MMRN2, ECE1, PIK3C2G, TMBIM6, MAGEA8, ARHGEF17, SYT17, TGFBR3, MMP25,
UBR4, PLA2R1, MUC13, INPP5K, SSR2, TSPAN13, LRRC1, CYP39A1, INSR, TRPV5, QPCT, SERINC1, GAK, PIK3C2A, ARID4A, CANT1, HNF1B, NOTCH2NLB, KLK1, NINL, NPHS1, FDXR, KLHDC10, TSPAN31, CCDC92,
KDM2A, KIAA0232, UBFD1, ARAP1, NCOA1, P4HA1, ART4, PKIG, CNPPD1, IL21R, TENT2, LMF2, DNAJC3, BRAF, KDM5D, USO1, ERO1B, TRIM11, SEC24A, DXO, RBM5, IDUA, TDRD1, HEXB, EPPIN,
SLCO1A2, GPR107, BRWD1, GABRP, HSPH1, PCBD1, PSMD4, GPRC5B, SLC49A3, KEL, HEXIM1, ZFY, PGAP1, HBP1, EIF4A2, COL1A2, SAP130, PXDC1, RAB17, ZNF638, BRS3, JHY, RCE1, HSPB7, COL21A1,
FABP2, TMEM140, DCAF8, FAM117A, GHR, SLC12A7, HELZ, TCIRG1, SMARCC2, GBP2, MATN2, SRP14, ARHGEF10L, PHKG2, SUCO, LNX1, JAM3, MKLN1, ALG11, CYP2A13, ATP6V0E1, CRTAP, CRIPT, MOCS1, ZC3H11B,
CANX, TRAM1, GABARAPL2, TSC2, MAP3K12, PIGG, SEC31B, ERP44, TCTN1, CRELD1, KCNK10, NFKBIL1, MON1B, TMLHE, SEL1L, FURIN, TULP4, RIPPLY3, MAP2K5, MARF1, BNIP3L, SLC67A1, UNC50, TSG101, RHOQ,
HMX1, WIPF1, MBNL3, RAB11FIP3, BPTF, NNT, RING1, CHD4, RNF122, UFL1, TP53BP1, KCNJ2, DOCK1, TFAP2C, ITGAV, PHF8, EGFL6, ARFGAP3, KLHL25, DHRS3, TRIM62, COL1A1, MYO1D, CDK2AP2, ADGRG6,
PSG4, GDAP2, DAAM1, VPS50, B3GALT4, WBP1L, ZNF12, DDX25, KIF16B, NCALD, SLC38A12, R3HDM2, FGF17, AFTPH, ARL17B, RPS27L, PDIA3, NRCAM, WSCD1, CMTR1, HTR6, DNAI4, ATP6V0D1, STX12, CRISP2,
OSBP, C2CD2L, ERCC3, SIL1, DDX6, COL15A1, APBB1, ZKSCAN4, BAZ2A, DKK3, DDR2, MBD1, VPS52, DAZAP2, WDR33, COPA, MAVS, CYP24A1, NAGK, WFS1, PSPC1, MAGEB4, EXOC3, KL, ZNF384,
WDR44, YTHDC1, FCGRT, TMEM144, ITPR2, MAPRE2, CYB5R2, OGA, RLF, SOX10, TAGLN, MYCL, LARP6, SRD5A2, KCNH2, WIPF2, AGO4, UBXN4, CTDSP1, RAB1B, RHBDF1, CYFIP2, CLDN8, UPK3B, IRF6,
AACS, OPRPN, HECA, PSMB4, MYH15, DMTN, ENTPD2, PACS1, AKAP17A, TSNAXIP1, MYLK, KDM5B, OLFM4, INPP1, TTLL10, F11R, STX4, GSTM3, ANXA13, ZNF362, CAPN5, SEC22B, GPR25, NINJ1, IRGQ,
ADAMTS5, UNC13A, ERCC6, USP8, SLC35A3, ZFAND3, TP53AIP1, MOSPD2, CD22, ZNF212, NOMO3, EIF2AK1, TSGA10, GPX5, MYOG, AP5Z1, ZNRF2, ATG4A, CLK3, RENBP, PUM1, FLT4, TBC1D19, NXF2B, TMEM135,
CCDC181, PIK3C3, CLSTN1, EIF4B, LETMD1, CDK18, CTC1, PTPRK, ELAVL3, HUNK, EFHC1, PTPRB, PTPN7, RPN1, ODAM, LLGL2, SPATA31C1, TCN1, CXADR, RFX7, HSPB3, PIP5K1C, NCOR1, YIPF2, SORT1,
DCAF11, SHCBP1L, ZFYVE16, SLCO5A1, MINAR1, LCMT1, TSPYL2, FBRS, SNAP23, MROH9, CD1E, C6orf89, SYN3, DNAL4, RAB25, BLOC1S1, RCN1, SYT12, MAN2B1, CBFA2T2, FKBP6, PTPRF, ITGA7, TM7SF2, MPPE1,
LGALS8, ABCC1, FAM8A1, GNLY, BEX4, CRX, HSFX2, KAT6A, PADI2, BPGM, PPP1R16B, PCDH1, SLC29A3, ITGB3, CDK5RAP3, GPX3, SYNM, FAM50A, TACR1, RGPD2, THSD7A, THNSL2, KDM3A, DDX3Y, ZNF224,
SMG5, SH3GLB1, DVL3, GAPVD1, SERPINH1, STBD1, CREBBP, TIE1, ACOX3, MINDY1, ARCN1, MUC7, ERBB4, PSEN1, MGST3, VPS13C, CLSTN2, MYLIP, ATXN3, SIX6, UGGT1, PSG5, ZNF646, ACTL8, H3-3A,
IFNA13, TBC1D22A, N4BP2L1, TNFRSF11A, PGK2, DUSP13A, ZNF197, PPP1R11, BCO1, HBB, BTN3A1, ID2, FKBP9, STX8, PAPPA, KDM6B, RGS6, NPFFR1, MGAT4A, BTN1A1, APOBEC3G, TRPC4AP, DNAH7, HEG1, PLCG2,
CRELD2, NOP53, CNTLN, RSRP1, ZNF219, ARL6IP5, LOC114841035, MYH10, ASCL1, PAIP2B, SLC9A2, LOC122539214, MITF, GLRB, SLC1A6, SLC11A2, TNXB, RAB3GAP1, ACSBG2, TACSTD2, CSN1S1, RNF40, SGCG, PIEZO2, PRKN,
CARD9, KIAA0513, EML1, LOC124907837, TMEM254, COL18A1, DNALI1, TRADD, SEMA5A, ZNF451, PRKAA2, GNL1, NLGN4Y, CLCN7, SLC39A9, CRYBB1, PLCB4, KIDINS220, CDC50B, EDDM3B, PLA2G6, SAMD9, MMP3, ZMAT3, GPATCH2L,
SSUH2, RBMY1J, SNF8, ERV3-1-ZNF117, ZNF165, GALNT12, NHERF1, FOLH1, CLEC1A, MDM2, BECN1, NIPBL, DZANK1, KLHL4, ZBP1, PPIL6, CD96, SOX30, AGPAT4, ULBP2, ZNF862, GALC, MAGEA9B, CELSR2, KDM4A,
TSPAN15, GTF2I, CADM4, MAGED1, BBC3, ARID3A, H2AC25, RUFY1, SNW1, MON2, H2AC6, RBL2, FXYD2, EIF3L, B4GAT1, PCBP2, MAGEB3, TTC38, ZNF536, SC5D, SLC50A1, TMEM184B, WDR7, PKDREJ, SOD3

Decreased expression (1000):
C1QBP RUVBL1 CDC45 CYCS MYC TSEN2 POLE2 TMEM109 CD320 RPIA EBNA1BP2 PSMG1 FABP5 PAFAH1B3 PDSS1 NOP16 DDIT4 PPRC1 PCNA MRTO4 PFN1 MRPL12 PUS1 TIMM9 NME1
ELOVL6 NUP93 MYBL2 MCM3 DCK POLR1G TRAP1 ACOT9 ABCE1 ADRB2 CCDC86 ACOD1 BCS1L BYSL RRS1 TIPIN FAM216A SRMS SLC35F2 CISD1 PUS7 SLC25A32 NOLC1 RABEPK SIGMAR1
BOP1 AURKB NUP85 TIMM23 EXOSC5 MAK16 AARSD1 CCND3 NPM3 MAT2A PAK1IP1 EREG FOSL1 ENTR1 MAPKAPK3 UCHL5 MT1X RRP9 GINS2 GNL3 LOC128966622 CENPX GART DNM1 DNTTIP2
PRPF4 PFAS POLG2 IPO4 PARP1 DPH2 ENOPH1 CDC6 GEMIN4 NXT1 PWP2 DUSP6 FTSJ1 SLC5A6 WDR43 MCM10 NOC3L NLE1 GRPEL1 EZH2 PRMT3 WDR74 WDR12 RFC2 TRIP13
INPP4B NFIL3 CDCA4 PSME3 DKC1 IER3 FASTKD3 PFDN2 NFKBIA SPRY4 MTFR1 MRPS2 OIP5 TWNK PLEKHJ1 WDR77 RRP1B MRPL16 NDUFAF4 GAR1 EEF1E1 ERCC6L PRMT5 MCM6 G3BP1
PARP2 NHP2 GLRX2 GFOD1 LSM6 GTPBP3 PGAM4 CAB39 CFAP298 NOP56 HSD17B10 DSCC1 PMS1 CBR1 SUV39H1 DSN1 CUTC PPY IFRD2 EIF4E BRIX1 HAUS7 PRMT1 UBE2N NAT10
ISOC1 ELAC2 RPP40 URB2 THUMPD2 PYCR3 GCSH LOC124905557 MCM5 PSRC1 POLR3K MECR AIMP2 RSU1 CDK4 TTC27 TLCD3A TRMT61B TARBP1 FEN1 UBIAD1 RPUSD2 MRPL3 TFB2M RIOX2
POLE3 TIMM8A GINS1 POLR2I WDR3 INTS12 HDHD5 HAT1 POLD1 LRFN4 XPNPEP1 DCTPP1 AK8 TUBG1 MTPAP PALS2 HMOX2 SPPL2A NPR2 NDUFB6 PA2G4 LBR PPA1 RMI1 STMN1
CLPP LSM7 RRP15 MRPL35 GEMIN2 MRPL58 RFC3 PRR7 RPA3 NAE1 PAICS PAGR1 CTPS1 PUM3 ADISSP MIS18A RFC4 COASY EIF2B3 CEP83 PAM16 MRPL4 CDC7 TOMM40 COQ3
FXN NAA15 NCLN GTF2A2 SLIRP MRPL15 TAF1A PPARG ETV4 DTL MTHFD1 MRPL42 LBHD1 MPHOSPH6 TTI1 NOL11 TTC4 MYCBP GMNN NDC1 ACTR5 JADE2 RIOX1 OXLD1 CETN3
NUP54 PDCD11 VRK1 MRPS17 TCERG1 EXOSC4 FAAP100 PAXIP1 DCTD GADD45GIP1 DNMT1 SLC37A4 SDHAF3 ALDOC TRMT2A POLA2 HNRNPAB POP7 EEF2KMT SRSF7 IL4R POLR3G CHAF1B TTLL12 SRSF2
SNRPD2 SURF2 PYDC1 LYRM1 TNFRSF12A ATP5MC1 HEATR1 TK1 HMGA2 DHODH DAZAP1 RBFA SSBP1 ZNF274 PDCD5 TFB1M VARS1 DPM2 EXOSC8 POLR1E PYCR1 LRRC20 CRLF3 PSMC3IP ABT1
MRPL39 CCT5 MRGBP PHC2 SRRD MCM4 ADSL DBF4 POLR2K MAPKAPK5 MAD2L1 NIP7 WDR18 MCUB ANAPC10 RPS6KA1 DHX35 SNRPF COA4 TRIB3 NOC2L LAS1L GINS4 WDR4 PPP1R14B
MCM7 NOAZFP BCCIP ATAD3A FKBP5 PRPF19 BID PSME2 SRSF3 NTAQ1 ITGAE SNRPA1 OGFOD1 SLC43A1 NOP2 TMA16 DNAJC9 NCS1 TRA2B DTYMK ZNF593 DNPH1 TIMM44 TOMM34 HSPBP1
TEAD4 PLGRKT SMYD5 GMFB CLN6 TIMM8B MRPS7 NSMCE4A HEATR3 EIF2S1 POLR1D EXOSC9 PRPF31 HGH1 MCL1 AK2 ITPA QTRT2 POGK POLR2H NDUFAF1 SNRPG ICAM3 HADH TMEM177
TRAPPC4 SNRNP40 RRP7A ERH TSC22D3 TIMM13 ASB13 TMEM126B FBL PUF60 TRMT11 ETV1 CCNA2 DDX56 TXNDC9 DDX10 EGR1 EXOSC2 PNO1 LRRC40 POP5 IMPDH1 CHST10 TCOF1 DDX39A
MRPS16 HEMK2 LSM4 FJX1 DFFB ARHGDIA RNF126 RPS5 ZBTB16 DHFR YRDC TIMM17A NELFCD ACTL6A MCMBP GEMIN6 GTF2E2 APOO KYAT1 ABCF2 UTP6 RUVBL2 NUP62 DUSP4 IMP4
DUS1L AKAP12 SMN2 AUNIP WDHD1 TEDC2 TIPARP UBE2V2 IMPA1 MT1E PALB2 TBCCD1 AK4 MSTO1 RIDA TAF9 USP39 ACYP1 DONSON EMG1 AGPAT5 MCUR1 COLGALT1 MRPL17 PYGL
MCAT UBE2G2 SQOR SNRPE TCL1A POMK NELFB CDT1 UPP1 DIMT1 CEP170 NT5DC2 DRAP1 PSMA3 PPM1G ANXA7 BPHL UCK2 PES1 SLC27A5 LCMT2 WRAP53 TEFM FGFBP1 AGMAT
TMX1 SNRPB ADH5 MIIP IFITM3 LMNB1 PSTPIP2 IER2 CCNF LINC02762 CDC20 ZBTB24 MRPS31 OXSM SYNCRIP ARHGAP22 LOXL1 SMYD2 JPT1 RPS6KA4 SEH1L TIMM10 TOE1 PPP1R8 BRCA1
AKAP11 MRPL46 SMTN POLR2D MYO19 ERCC2 TUBB4B COA7 RPF1 USP1 CNTFR ATP5F1D AK6 TAF4B METTL2A LRP8 RAN NAA10 SLC1A3 GSTO1 RPL35 ZNF587B MAPKAP1 YWHAH MRM2
HIGD1A RFC5 SCML2 TMEM147 NUDT6 CLPX GPD1L APRT U2AF2 HMGN4 PSMB3 MSMO1 OAT ITGA6 GALP RNASEH2A EMP1 SUPT16H RXYLT1 PDF E2F1 CEBPD FABP1 SDAD1 UMPS
IRAK1 GPS1 CILP AIDA PREB AFG2B CAAP1 MID1IP1 SMARCA4 SPOUT1 POLRMT SS18L2 METTL1 NME6 NLRP2B ALDH1B1 SNU13 MTERF3 IMPDH2 NUP42 THOC7 SRD5A1 ACOT7 DNA2 HLA-DRB4
NAV3 SLC39A4 FARSA TUBA1B QTRT1 HSPA14 NARS2 MRPS34 FOS ADORA2B TCFL5 SPRY2 AASDHPPT MT1H RNPS1 CENPU RSAD1 SETMAR ACY1 SH3D19 DLAT POLR1F SNAI2 WDR82 IARS1
NEK4 GATC CENPM HNRNPD ISG20L2 TRMU AP1AR DNAAF2 STK25 CNBP PNPO BICD2 COG2 HNRNPF HNRNPDL ISOC2 KIFBP NUDT1 BZW1 DDX54 NUFIP1 WDR46 SLC25A10 CAPN15 HELLS
LYRM4 SLCO1B3 LSM5 COMMD8 MSN SPC25 MTG1 TMEM14A TFAM CDC123 TMEM185B ACLY NUP155 MRPS35 PHB1 SINHCAF PRR3 NOL8 POLR2F BCL7B CSE1L ASNS NAMPT ZNHIT2 DUS4L
SDHB RPL39L DBR1 EIPR1 DUT DDX46 NOC4L SF3A3 EIF6 CDK5RAP1 CDK5R1 DNAJC5 GTF3A FASTKD4 UNG GNB1L BIRC5 RBM28 TMX2 PITPNC1 NFKBIB MTCH2 SELENOT TEX10 NUP205
GPN3 DHRS11 ATP1A3 ATAD2 TMEM267 FBXL6 ZNF83 LYPLA1 SAE1 ENO1 INPP5F DDX18 PCDHB11 ERAL1 BCAP29 ZFP36 GTPBP4 ZWILCH MST1R PHLDA2 DDX19A HLF PTCD2 SMAGP CHERP
SLC43A3 FLAD1 TDP1 DGUOK TMEM33 LETM1 PPIH NOP10 ATG3 RPP25 TUBA3E SCML1 POLD2 STEAP1B H2AZ1 THOP1 ALG3 HPS6 METTL8 DUSP7 NASP PPIF MDN1 TMPO FXYD5
PEX3 TUBGCP5 SAC3D1 EMC8 KLF2 NEDD4 TMA7 CSTF1 GTF2H4 FAH RFWD3 CDKN3 SUCLG2 APEH TRIM28 SLC20A1 DDX11 NUP37 ZNF22 ARIH2 AGK YARS1 MRM3 SFXN1 DHX30
PRKX PTPN12 LIAS SLC25A15 COQ4 TNFRSF6B TUBA1C KRT81 CHAF1A PLSCR1 TSR1 CEP72 OSGEP PTGS2 OSGEPL1 E2F5 MRPL34 LSM2 MSH2 PUDP UCHL3 MIURF UTP14A SNRNP25 ARHGDIB
TMEM120B TMEM161A MRPS27 RECQL4 IL1A MTAP RAP1GDS1 ASF1B MT1G EMC6 ANAPC1 SMARCB1 MAP3K6 PTCD3 NEDD8 PRPS1L1 TP53RK SMURF2 ENY2 SPDL1 TMEM158 TXLNG TRIM27 TIMM17B STEAP1
AREG MTRR NOL7 HRAS UTP18 ASL ALPL MRM1 ANKRD27 PCYT2 OASL RFTN1 PRSS21 MOCS2 DDX28 BLCAP TMEM160 COMMD10 GMEB1 COX10 CWF19L1 CORO2B HNRNPR PBK AP1S1
ZNF239 EIF3B ANXA3 GRSF1 GET3 SLC25A12 MAGOHB RBX1 SUMF2 CYREN LIPG SRSF10 CEBPG PSPH APEX1 PAQR4 PSMA4 REXO4 PMVK NOP14 PRCC WASF3 SYPL1 NIT2 LOC102724023
POLE IGFBP1 ANP32E CNIH1 NCBP2 SRSF1 COQ2 LPAR2 SRPK1 SSNA1 CASP3 SLC6A15 STOML1 TUBA3C ITGB3BP ATP5PF RHBDF2 CDH18 PDCD10 TLR2 TUBB6 ARMC1 SACS UQCR10 DUSP12
SLC19A1 P2RX5 RBFOX1 SLC25A28 UQCRFS1 ORC6 TACC3 POLR2L POLR2E VBP1 ZNF551 FGFR4 CHEK1 EIF5 PRDX4 LIPT1 ZBTB35 CSTA ZNF146 F3 NDUFB2 DDX50 CTNNB1 MEMO1 TFRC
CLTB SERPINE1 ZWINT TUBGCP4 TEX30 IPO9 CKLF-CMTM1 ZNF692 FKBP3 FERMT1 MNAT1 PLEK2 CSRP1 COPS6 YEATS4 JMJD4 TASOR2 CAPZA1 PGRMC1 HDAC2 INTS5 UQCR11 SDHD KRI1 BCL7C
POLR3B SNRPD3 L2HGDH THAP7 MRPL37 DESI2 SOCS2 LRRC59 SRP9 NANOG ADGRE1 EXOC5 XRCC6 TFDP1 U2SURP INTS13 CUL1 EHD4 CCDC59 SKA1 DACT1 FARS2 CSPG5 SNRPA VASP
F2RL1 CCT6A NTHL1 ATP5PO KAT2A HAUS4 GATAD2A PLCB3 RPP38 ETV5 NDUFS3 ZBTB18 SERPINB1 ZFP36L2 SF3B4 OXA1L PPP2R1A SEPHS1 GMPPB APOB HNRNPA2B1 TMEM43 DENR DCAF17 CCT7
POLA1 OSMR ANP32A SNUPN MRPL23 RPL26L1 PSMD12 LIF UBE2NL NUP153 MAP7D3 IPO7 NGRN HNRNPK MKKS GLRX3 EXO1 PVR PSENEN VDAC3 TMEM204 SUPV3L1 MAP3K14 LSM3 UTP25
